# BRD-K88573743_A443654_MCF10A_3_h_0.04_um

Organism: Homo sapiens
Source: Harmonizome dataset LINCS L1000 CMAP Signatures of Differentially Expressed Genes for Small Molecules
Set type: small molecule perturbation
Association: gene-small molecule associations by differential expression of gene following small molecule perturbation
Measurement: gene expression by L1000 assay

Increased expression (37):
- EFEMP1 (EGF-like fibulin extracellular matrix protein 1)
- MFAP5 (microfibril associated protein 5)
- PEG10 (paternally expressed 10)
- BST2 (bone marrow stromal cell antigen 2)
- PDE8B (phosphodiesterase 8B)
- H2BC5 (H2B clustered histone 5)
- HSD17B11 (hydroxysteroid 17-beta dehydrogenase 11)
- CDC42 (cell division cycle 42)
- CYBA (cytochrome b-245 alpha chain)
- REEP5 (receptor accessory protein 5)
- CEACAM1 (CEA cell adhesion molecule 1)
- BAX (BCL2 associated X, apoptosis regulator)
- DEPP1 (DEPP autophagy regulator 1)
- CUTA (cutA divalent cation tolerance homolog)
- LGR5 (leucine rich repeat containing G protein-coupled receptor 5)
- 1060P11.3
- ASPN (asporin)
- CLIC3 (CLIC family member 3)
- LOX (lysyl oxidase)
- CD24 (CD24 molecule)
- RGS5 (regulator of G protein signaling 5)
- FHL1 (four and a half LIM domains 1)
- H2BC12L (H2B clustered histone 12 like)
- HOPX (HOP homeobox)
- H2BC12 (H2B clustered histone 12)
- UCHL1 (ubiquitin C-terminal hydrolase L1)
- GALNT1 (polypeptide N-acetylgalactosaminyltransferase 1)
- PLN (phospholamban)
- ZIC1 (Zic family zinc finger 1)
- GJA1 (gap junction protein alpha 1)
- NEAT1 (nuclear paraspeckle assembly transcript 1)
- SNAP25 (synaptosome associated protein 25)
- PLPP3 (phospholipid phosphatase 3)
- MMP1 (matrix metallopeptidase 1)
- H1-2 (H1.2 linker histone, cluster member)
- PYCARD (PYD and CARD domain containing)
- TFF1 (trefoil factor 1)

Decreased expression (36):
- ALCAM (activated leukocyte cell adhesion molecule)
- IGHM (immunoglobulin heavy constant mu)
- AMIGO2 (adhesion molecule with Ig like domain 2)
- TBP (TATA-box binding protein)
- MME (membrane metalloendopeptidase)
- AREG (amphiregulin)
- SGK1 (serum/glucocorticoid regulated kinase 1)
- OXTR (oxytocin receptor)
- FOS (Fos proto-oncogene, AP-1 transcription factor subunit)
- KRT23 (keratin 23)
- CCN1 (cellular communication network factor 1)
- KLF4 (KLF transcription factor 4)
- MYO10 (myosin X)
- DLK1 (delta like non-canonical Notch ligand 1)
- HSPA2 (heat shock protein family A (Hsp70) member 2)
- VCAN (versican)
- SERPINA1 (serpin family A member 1)
- PELI1 (pellino E3 ubiquitin protein ligase 1)
- TLE4 (TLE family member 4, transcriptional corepressor)
- ANPEP (alanyl aminopeptidase, membrane)
- RGS2 (regulator of G protein signaling 2)
- SPARC (secreted protein acidic and cysteine rich)
- NCF2 (neutrophil cytosolic factor 2)
- FGF13 (fibroblast growth factor 13)
- EIF5 (eukaryotic translation initiation factor 5)
- FAS (Fas cell surface death receptor)
- DDX42 (DEAD-box helicase 42)
- ANXA3 (annexin A3)
- EZR (ezrin)
- KRT5 (keratin 5)
- ERBB2 (erb-b2 receptor tyrosine kinase 2)
- DHRS2 (dehydrogenase/reductase 2)
- AQP1 (aquaporin 1 (Colton blood group))
- S100A11 (S100 calcium binding protein A11)
- EGR1 (early growth response 1)
- EED (embryonic ectoderm development)
